# CRCGN016_MCF10A.WT.HP_24H:L21

Organism: Homo sapiens
Source: Harmonizome dataset Carcinogenome Chemical Perturbation Carcinogenicity Signatures
Set type: small molecule perturbation
Association: gene-small molecule perturbation associations by differential expression of gene following small molecule perturbation
Measurement: gene expression by L1000 assay

atrazine 11.11 um perturbation at 24 h in MCF10A.WT.HP (Carcinogenome)

Increased expression (14):
CXCR4, AGR2, HLA-DRA, SPAG4, GFOD1, SQOR, KLHL21, UBQLN2, SATB1, KDM5A, UGDH, GARRE1, CDKN1B, MCUR1

Decreased expression (10):
MAPK13, GDF15, PUF60, ISOC1, ENOPH1, TSPAN4, UFM1, SMNDC1, MTFR1, CANT1
